MCF7 SODIUM PHENYLBUTYRATE 10NM 24H
Homo sapiens, Enrichr library Sciplex Drug Perturbation Signatures 2025

Set type: genes differentially expressed after treatment with a drug or compound
Resource: https://jaspar.elixir.no/

Up-regulated or higher (496):
BCL2, HERC1, MGP, RPS9, CHPF, FBXO34, FBXO42, ELAPOR1, CERS6, TPR, RALGAPA1, RPS4X, ATXN7L3B, AMFR, ARTN, RHOBTB3, SEMA3C, LRRFIP1, SPPL3, SH3BP5, PACS1, FUCA1, DSG2, ARSD, RABGAP1L,
MARVELD2, BOD1L1, TMEM150C, RPL15, RASEF, LRP11, PHF3, RPL38, RPLP0, FDPS, DAPK3, CCNI, RPS27, SEMA3B, DSTN, TMBIM6, PLOD2, FZR1, PAFAH1B1, SPPL2A, RPS11, FOXA1, CDC14A, PHLPP1, EHMT1,
ZNF791, STIL, HLA-E, RPL3, ETF1, TSPAN12, KTN1, RPL27, CST3, FAM234A, UBE2E1, TAPBP, RPL7A, TRIM56, TXNDC15, USP34, TMED10, SLC30A5, SMC3, N4BP2L2, MDH2, USP7, KLHL42, COQ10B, TFRC,
ERC2, HDLBP, CTNNA1, PBX3, SNTB2, SLC39A6, RPS2, CCDC6, GPRC5A, ELOVL6, ARSG, KRT19, DICER1, MAP3K1, SELENOI, PITPNC1, TTC28, MARCHF6, TPI1, DCUN1D4, ZC3H3, RPL35, CDV3, ANXA2, DYNC1LI2,
EEIG1, NHERF1, MRPL13, RNF150, CREBBP, EMB, SCLT1, TMEM165, TRIO, LONRF2, TFF1, APRT, NAV2, PARD6B, NUP37, RBM4, SH3D19, CHD8, BAZ1A, KLHDC10, GOLGA4, CLSTN1, PRDX5, CD9, RPS15,
DGKD, MYOF, CXXC5, IFT43, CNKSR3, AHNAK, PAICS, BMP7, PUM1, SASH1, PDIA6, LYRM2, LCLAT1, COMT, DSPP, KDM4B, BRI3BP, LPGAT1, ARID2, FKBP4, ARHGDIA, SLC25A13, CELSR2, RPS6KA5, HMGN1,
LAPTM4A, NEBL, AVL9, SMIM14, PRLR, TNRC6A, ST8SIA4, RPL4, NRDC, ITGB5, HECW2, TACC2, KCNK1, SUCO, TNRC6B, CANX, UBTF, TTC21B, RMND1, TIAM1, ST6GALNAC2, RERE, PDIA3, NOTCH3, GOLGA3,
ZNF367, TSPAN14, SLC35E3, TRA2A, BPTF, RPS21, YY1, RALGPS2, SHISA9, PKN2, PSEN1, KIDINS220, CLN8, CDR2, LGALS3, RNASEH1, DNPEP, TAC4, BTN3A3, ENO1, ACOT7, DCAF4, SPINT2, PABPC1, SERP1,
ANXA7, LDLR, GRAMD1A, SECISBP2L, RNF168, HIPK2, SORT1, RPL37, TBC1D5, RPL30, DHX32, PPIP5K2, PSMC5, PRMT3, ACTG1, WDR59, LUC7L, PTPRA, PRPF8, ESCO1, RPL7L1, PIP5K1A, RPS29, H3-3B, IREB2,
PRRC2C, TMSB10, UBN2, PCSK6, MBD5, VPS28, SCUBE2, RPS3, RNF149, XRCC5, SEZ6L2, HNRNPC, MAGI3, ZFAND3, GLRA3, SNX29, CAPNS1, PRAG1, RPS6, RPS14, HIF1A, CNOT2, FLNB, RPL10A, FOS,
COG7, CLIC1, PRDX2, ATP6V0B, NRF1, SPSB1, AGR2, YIPF4, CDPF1, KLHL24, SLC9A7, TMEM192, CDK13, TTC3, CD151, RPL9, LRP6, KIF21A, SERINC5, GNPDA1, SRFBP1, ETFA, CAPZA2, NEO1, TPM4,
GNA14, NR3C1, STARD13, RPS24, IRS1, ERRFI1, GPR137, COX6C, RFWD3, TMEM141, FOXO3, B3GALNT2, ZMYND8, BLTP3A, KAT6B, ACYP2, MIDEAS, BIRC6, DLG5, BAZ2B, TMEM168, RPL37A, USP22, RPS10, CUEDC1,
FMN1, FAR1, CALM1, NIPBL, SYTL2, RAB10, VAV2, ADIPOR2, RFX3, CBFA2T2, GOLGA8B, TBK1, RPS12, DDX24, SGMS1, GAPDH, IGFBP2, LCMT1, EEF2, PROC, MRTFB, SPTLC2, PLIN3, AKAP9, ZNF292,
ZBTB38, YWHAZ, HIP1, ROBO1, ZNF592, UBR5, BRAF, PPP1R15B, RPL11, CCNY, ANK3, DAG1, SERBP1, MLLT10, APPBP2, RNFT1, SETX, ABCA12, RHPN2, LOC102724023, UBL4A, RPL28, APEX1, SRGAP1, INTS6L,
NKAIN1, B4GALT1, RANBP10, EEF1B2, PSMD6, ZDHHC9, ZMYM4, TRIM33, RAB31, TRAM1, PHKB, GOLPH3, STK24, ZMIZ1, ABHD2, RPL12, CIZ1, BCLAF1, ATXN7, RPS16, TRAPPC10, SIPA1L3, CCSER1, RPS23, PAFAH1B2,
TACC1, COPA, USP53, SNX14, HACL2, GLG1, MARCHF1, ARF4, PIK3CB, CCDC138, UBP1, PAN3, ZKSCAN1, ZFHX3, AGAP1, MYBL1, DNAJB6, RPS8, UBE2D2, NPEPPS, SLC38A1, CALR, USP37, EEIG2, RPL18,
DSCAM, PTMS, MAP4, SPIRE1, APOD, SDK1, ITPK1, SLC2A1, CMTM4, SOS2, PRKD2, CSNK1A1, NSD1, FAM13B, CHD6, ARFGEF1, RPL8, RSL24D1, XKR6, PDPR, GCC2, USP33, MINK1, RPL32, ATP2B4,
TBL1X, RPS5, DSTYK, SLC26A2, ATXN1, TXN2, NPRL3, STX12, RPS17, PCNP, PTPRF, THOC7, STC1, ELP2, EZR, ST3GAL3, KCNK6, IGFBP5, PPIB, CHCHD2, LAMP1, RPSA, GOLPH3L, CTSA, IRF2BPL,
TGOLN2, ESRP1, RPS18, BLVRB, SMARCC1, SLC9A2, SNF8, VMP1, ZBTB2, LPCAT1, FOXN3, SLC7A2, ARPC2, EEF2K, DIDO1, PTK2, PIBF1, PJA2, SLC25A3, NIBAN2, POGZ, BASP1, SMG6, HSPA1A, TLK1,
LRRC58, RAB11FIP3, PREPL, METAP2, PTPRK, ZBTB43, MMAB, AKAP8, IPO4, DIP2A, DDX6, DCLK1, SHROOM3, ARPP19, MFSD6, MAST4, MLEC, SELENBP1, MARK2, TBL1XR1, PFN1

Down-regulated or lower (498):
OS9, GSE1, NPNT, ZNRF3, ANKRD52, CSAD, MYO6, MSI2, FBXL17, ALCAM, ANKS1B, CPA6, ELOF1, NSD2, RRBP1, DBF4, SYDE2, BLM, SRRM1, NUP85, PDCD5, ZNF217, TNPO1, SMYD3, LLGL2,
PTPRS, TUFM, ERBB4, CADM1, CNNM2, EPC1, YARS1, MYCBP2, LTAP1, HECTD4, NQO1, SCAF8, SFMBT2, ERC1, CENATAC, PKIB, SRGAP2, TPBG, TASOR2, CDK14, TENM3, TOP2B, KCNK5, BRIP1, EIF4E,
PDIA4, MEF2A, MECOM, DIP2C, PPP2R5C, ZNF638, DHDDS, KIAA1958, EHBP1, FAM174B, SMIM44, ATP8B1, WWOX, VWA8, WDR70, EPHA6, SPTSSB, KNL1, KDM2A, BMPR2, TCF25, ANKRD11, ACIN1, CRYBG1, CDC42BPB,
GTF2I, TMCC1, GMDS, BICD1, FAT1, RPTOR, PTPN4, SCAI, UBE2G1, FAM120C, SRPK2, ANKRD27, NCOA7, SETBP1, HERC4, CALCR, EYA2, PHLPP2, ASAP1, BRF1, RPL29, KSR2, COASY, UBR3, RPS6KB1,
MKLN1, THRAP3, CD99L2, SYCP2, FAM222B, PPP1CA, TPX2, TUBA1B, RBMX, IGFBP4, SRSF4, EZH2, SAPCD2, CHAF1A, COP1, CENPF, ZNF800, ZRANB3, RPRD1A, SMURF1, ATG7, SENP6, FASTKD4, BCAS4, CARMIL1,
RNASE1, RNF216, RAD51B, MKI67, SLC35D2, CLEC16A, FAM168A, NHSL1, UBL3, RUNX1, ABAT, LAMP2, PTPN1, GPC6, GDI2, UBE3C, RHOA, CUL3, SEC23A, PLEKHA6, NCOA6, TARBP1, CA2, SUMF1, CLTA,
PPDPF, REPS1, ABCC3, DPY19L4, EPHA4, PTGES2, TAF3, MROH1, PIP4K2A, RTN3, HDAC8, TRMT2B, DLG1, USPL1, BUB1, SIN3A, AHCTF1, DOCK7, PDE7A, PRR11, CD81, NCAPG2, CHFR, AOPEP, RGS6,
CHD9, WFS1, ISG15, ATE1, KIF4A, EPS15L1, PPP4R2, ZBTB7A, LCORL, PLAA, SCMH1, NCAPD2, KDM5B, ACSL3, CHLSN, TMEM178B, ABL1, MTBP, NEK1, SCFD2, CENPP, NCOA2, THOC2, CEP15, EIF4G2,
FTH1, ADARB1, RNF213, RBMS1, THSD4, FANCA, TTLL10, TMEM59, RB1CC1, WDR33, TPD52L1, KIAA0319L, GFRA1, RNPS1, GPATCH8, FRMD5, HNRNPA2B1, WNK1, OLA1, SEPTIN6, MAP3K3, SMAD6, OSBPL10, RNF10, MARCHF5,
RIMS2, PCDHB16, PLEKHA7, REV3L, CLTC, NMT1, ACTN4, UHRF2, APBB2, CYP20A1, TTC39C, ACACA, KMT2C, IGF1R, NXNL2, ATAD2B, PRKAR1B, MACROD2, SIPA1L1, LRMDA, PRICKLE2, PPM1E, SLC6A14, BCAS3, SULF2,
REEP3, RMND5B, DNAJC11, GIPC1, VIRMA, ZMYND11, DCDC2, ADAM10, ABR, USF3, KIF13A, TMEM205, FOXK2, CDKAL1, ITGB4, KPNA2, ATF7IP, ATAD2, POLK, PCGF6, TRIP11, UBE3D, MASTL, ARHGAP32, NFAT5,
SCARB1, NBEAL1, DCAF10, CCND1, NAALADL2, INPP4B, LARGE1, BRWD1, GSK3B, PDS5A, SRGAP2B, PARD3, SNX6, BAIAP2L1, DDX39B, ZNRF1, UBE2E2, LRIF1, AFF4, PTRH2, MOGS, PRIM2, SPAG9, GUK1, PMEPA1,
ADCY1, UCP2, KIAA0232, ABHD3, CARM1, BLTP1, TRAP1, SSR2, TANC2, IFI6, PREX1, ALMS1, AMMECR1, SIK3, ASH2L, UBXN7, TXNRD1, CGGBP1, HSP90AA1, VSIG10, ANO10, RNF115, MGME1, BRCC3, TOP2A,
CYP1B1, CHEK2, GREB1, PIEZO1, AKAP10, TET3, JMJD1C, TUBD1, STRBP, SNX24, GPR137C, CD276, DYNC1H1, HIPK1, PNISR, VPS37C, ZCCHC7, CDK17, EEA1, GNAS, HUWE1, TMSB4X, TMEM64, RAB28, ZNF718,
THRB, NRG3, E2F3, SHANK2, FREM2, SF3B1, HMCN1, ARHGEF11, SPIDR, SENP5, SND1, RIPK1, TNK2, BTBD9, RASSF8, SMG5, ATP5F1A, SKA2, SINHCAF, PPP6R3, RNF130, MALRD1, LYPD3, TMEM184C, CKAP5,
EPS15, DRAM1, CACNG4, SLC3A2, UBC, GAPVD1, TRIM24, AK1, ATP2A2, DNM2, NCOA1, NR2F2, MBOAT7, KCMF1, EVI5, LARP1, H2AC6, TCF20, HM13, GATAD2B, USP4, RNGTT, ANKFY1, HERC2, ERN1,
VKORC1L1, ANKRD50, PFDN4, AP1G1, NR6A1, MAP2K1, PTPRG, IFI27, MSH2, CEP350, RTN4RL1, SLTM, GNAQ, ATP2B1, DCPH1, OFD1, WASL, DNAJB1, BCAM, ATIC, PCNT, ITSN2, ASXL2, MED12L, SMARCA4,
ASPM, RPRD2, MTCL2, KATNIP, RYBP, PHLDA3, MAP3K5, VAPA, FBXW8, SCD, CD164, TMEM109, ASH1L, ZXDC, DLGAP5, ARHGAP11B, LRIG1, CAMSAP2, SYNE2, AFAP1, CERS2, SCYL1, RFX7, SHTN1, SNRPD2,
NEMF, MELK, MED13, RAPGEF2, TUBB, VAPB, CELF1, FAM120B, ATP9A, SUGP2, XPOT, RBFOX2, WWC1, DNMBP, DCAF7, AKAP13, OST4, DMXL1, TRIP12, ASCC3, FIS1, KMT2A, FANCC, NDC80, CHCHD3,
PLCB1, GTPBP4, SLC38A2, DYM, EXTL3, YWHAE, DOCK1, TBC1D9, LPP, YAP1, USP32, ESYT2, LGALS3BP, PTGES3, CTBP1, PSPC1, EVL, PLCXD3, MXD1, BMPR1B, CBL, TEAD1, POTEF
